CBB-1007
Homo sapiens, Enrichr library LINCS L1000 Chem Pert Consensus Sigs

Set type: genes differentially expressed after treatment with a drug or compound
Resource: https://maayanlab.cloud/sigcom-lincs/#/Download

Up-regulated or higher (245):
MAMLD1, CEACAM1, ALDH3A2, ARL6IP5, PXMP4, SORBS2, AKT3, CRYM, SMARCA2, NKG7, NUCKS1, AKR1C2, AZGP1, OXTR, AIM2, DMXL2, IKZF1, PACSIN2, UGCG, ELOVL5, SOWAHC, SERPINF1, UBL3, CDK14, AKR1C3,
PTGES, PRSS21, ST3GAL5, CAMKK2, ZBTB18, PRSS12, OPN3, DNAJC12, WASL, BCL2A1, STK10, ZDHHC6, SERPINE2, DDX3Y, SORD, MCM5, CD200, PARM1, EMP3, TMEM45A, LGALS1, BASP1, TNIK, PFKL, TBC1D9,
EGLN1, LAPTM5, KLF2, PIK3R1, GUCY1A1, CCL4, DTL, KRT17, SLCO1B3, WFDC1, CPM, BPIFA1, TERF2, KDM5D, COX6A1, CX3CR1, ALOX5AP, GALNT7, TIPRL, PHACTR2, CHST1, FUCA1, HLA-DQA1, CKB, KAZN,
SCGB2A2, LAPTM4B, ADH5, SCGB1D2, DTX4, ARMCX6, HS3ST1, ANK3, RNF167, RELB, SRSF7, BCHE, KRAS, HACD1, TACSTD2, KMO, PRDX1, MYBPC1, MLPH, PRPF19, TUBB, CCR7, DUSP6, MAP7, VCAM1,
NAA15, HNMT, RXRA, DAPK1, HPGD, DHCR24, DRC9, DUSP2, TNFAIP8, CIT, KRT5, VLDLR, MMP7, TIMP3, TNFAIP3, ADGRE5, SLC26A2, MCCC2, MPHOSPH8, KRT7, PTN, CHST15, MEF2C, ADO, TMED9,
CD83, SLC39A14, KYNU, MMP12, A2M, PON3, CCL5, PEA15, APMAP, ITPR1, CCL20, DNAJA3, MARCKS, SRD5A1, MBP, TMPRSS2, CROT, ACOT9, LMO4, G6PD, CASP10, TNFSF10, GZMA, RPS6KA5, CAPZB,
HLA-C, AKR1C1, SLPI, CNTNAP2, DIPK1A, CLDN4, FBP1, ALG6, IL13RA2, PIP, CCDC47, HLTF, CXCL10, ALOX5, MSMB, ANXA6, LRRC31, INTS6, PLAT, RPS4Y1, ATXN1, TNFAIP2, GGA1, SATB2, MCOLN1,
IL2RB, LAMB3, SDC2, SNX10, PRMT1, PGAM1, KHDRBS3, SAT1, POU2AF1, FABP7, RBL2, COG7, DCP2, DUSP5, ARHGAP26, TRPM4, HLF, ZBTB38, CLEC2B, LAMC2, SLC15A2, PLAC8, LTF, GLS, GUCY1B1,
RAB14, MYB, CXCL13, SLC27A2, PDP1, KLF4, GLIPR1, DNM1L, OXR1, TFAM, APOBEC3B, RPN2, SPINK2, CLIC2, DHRS2, NBL1, SIKE1, TARP, EGR2, ADORA2B, RSRC1, NR1H2, REEP1, MB, LYN,
PRPS1, IPCEF1, NIPA2, SORT1, PUF60, NKX3-1, FUS, NRN1, PFKP, COL4A5, SLC1A3, BHLHE41, NR3C1, STAP2, TSPAN31, TRMT2B, NAAA, CD69, SEMA4C, IQGAP2

Down-regulated or lower (247):
PLXND1, MME, IFITM1, LAP3, ADIPOQ, PROCR, MDK, SPINK1, NOTCH1, TOB1, SUPV3L1, TPBG, MECOM, AHNAK2, SST, CRABP2, APBB2, AHSP, TM4SF1, SOX17, TMEM204, GJA1, COL2A1, PRDX2, IFI44,
MX1, S100P, MS4A3, SEMA3G, FNBP1L, F2RL1, RRS1, MT2A, FBLN2, IFI27, MT1X, CTSZ, IFIT3, DLX5, HERPUD1, AREG, FGF9, VAT1, HMGA1, ALDH2, CDC20, FBN2, LXN, RBP4, RTCA,
CASP4, RHOBTB1, RASGRP2, S100A10, LYZ, REG3A, VWF, MMP3, PTGIS, CD93, CDR2L, APH1A, NDUFV2, EIF1B, E2F2, HBD, DAXX, ZNF329, P2RX5, CDH5, G0S2, FAM107A, FILIP1L, REPIN1, LGALS4,
MT1M, RAB2A, NOX4, ADH1B, ECHDC3, ALAS2, WIF1, THBS4, MDFIC, F13A1, ANPEP, EFEMP1, FLT1, ASAP2, CLIC5, TPP1, PAM, CHGA, ALDOB, MEOX2, MNAT1, CALB1, MT1F, CASP2, PVALB,
BGN, COL18A1, LYPD1, TEK, ACAA2, FMOD, RNF11, ZNF586, DLC1, ZBTB16, DDIT3, GAS6, IFRD2, PDGFC, PSIP1, BCAT1, MT1G, CCT6A, HOXB5, TGFBR2, SLC16A5, EEF1A2, FABP4, FGFR1, SEMA3B,
NFATC3, EMCN, SLC30A1, LRRC17, TUBB2B, THBD, PEG10, CHAC1, BCL2L1, ATP1A2, PF4, ADIRF, ACAA1, HIGD1A, TMEM14B, SCG5, TACC2, ADGRL4, GRB7, SEC14L1, EMP1, RGCC, SLC35G2, NOTCH3, PLTP,
LPIN1, SLURP1, GREM1, MT1E, EIF2S3, HERC6, HBB, SERPINB1, REG1A, CLC, MMRN2, SRGN, LMO2, TGIF1, ID1, TNNT1, SGCE, MN1, ACTA2, WNK1, SLC4A1, PFDN4, BEX1, LAMP5, EML1,
PDZD2, MAP2K5, RPS6KA2, UCHL1, F5, CLDN5, ARG2, MT1HL1, TAL1, WLS, TM4SF4, TRPS1, XPNPEP2, PLIN1, RGS5, IGF2BP3, LSM5, PTPN13, PNMA8A, CHRNA3, CLU, CHMP6, F3, ZNF185, ADGRG2,
ISG15, ZNF83, HOXB2, POLR1D, GDF15, CDV3, ACSL1, SYBU, FBXO2, MFAP2, HOXB6, RPS27L, MPO, TPPP3, JCAD, ANXA1, IFI6, ROBO1, SERPING1, ITGB1BP1, ELANE, HNRNPH1, TMEM100, GRIA2, CFD,
TCEAL2, MRPL15, ITGA10, CYFIP2, FZD2, GAB2, CYTL1, CD36, GPSM2, MT1H, TIMM9, PPBP, AGRN, CLCN4, ZSCAN18, TAC1, CXCL14, PLS3, TRIM22, POSTN, KANK1, RAB11FIP1
